Organism: Homo sapiens
Source: Enrichr library LINCS L1000 Chem Pert Consensus Sigs
Set type: genes differentially expressed after treatment with a drug or compound
Resource: https://maayanlab.cloud/sigcom-lincs/#/Download

Up-regulated or higher (246):
A2M, ABAT, ACOT7, ACOX2, ACTA1, ACTA2, ACTN1, ADAM10, ADD3, ADGRA3, ADGRE1, ALCAM, ALDH1A3, ALDH5A1, AMPD2, ANXA6, APOBEC3A, AQP9, AR, ARHGEF4, ATP2B4, ATXN1, AUTS2, AZGP1, BCL2,
BCL2A1, C2CD5, C5AR1, CADM1, CAP2, CAPN3, CCKBR, CCL4, CD200, CD3D, CD9, CDC25B, CDC42EP3, CDH1, CDH2, CEACAM6, CEBPD, CELSR2, CEMIP, CETN2, CHD7, CHI3L1, CHI3L2, CHL1, CHP1,
CHRDL1, CKB, CLIC4, CNN1, COG7, COL21A1, COL4A5, COL5A2, COQ8A, CS, CST7, DEK, DHRS2, DLK1, DMD, DNTT, ECHDC2, EFNB2, EIF5A, ELAVL1, ENO2, FAIM, FAM171A1, FCN1, FHL1,
FKBP10, FLNA, FMO2, FNBP1L, FUBP1, FXYD6, GAB2, GALNT2, GDE1, GLIPR1, GNAI1, GOLGA8A, GOLM1, GPM6B, GREB1, GZMB, HAT1, HERC5, HERC6, HK3, HLA-DRB1, HNRNPA1, HNRNPA3, HSD17B6, IARS2,
ID4, IFI44L, IFI6, IFITM1, IFITM2, IFITM3, IKZF1, IL1B, IL1RN, IL7R, IMMT, IRS2, ISG15, KCNMB1, KIF5C, KLF2, KLK11, KLK2, KLK3, KRT15, LAMA3, LDB3, LEF1, LGALS3BP, LIG1,
LILRA2, LMNB1, LMOD1, LRIG1, LTA4H, LTF, MEIS2, METRN, MLPH, MMP12, MNDA, MSMB, MX1, MXRA7, MYB, MYBPC1, MYLK, NACC2, NAP1L1, NAV2, NCOA1, NEBL, NINL, NKX2-1, NOD2,
NPIPB3, NPY, NR3C1, NRXN3, OAS2, OAS3, ODC1, ORM1, OXA1L, OXTR, PAX5, PCP4, PDIA3, PDZRN3, PEG3, PGC, PGGHG, PLCG1, PMEL, PPM1H, PRKCA, PRKCB, PRKCH, PRKD1, PRMT1,
PRUNE2, PSRC1, PTCH1, RAD23B, RBP1, RCAN1, RCBTB2, RFC5, RHOB, RIPOR2, RNF130, ROBO1, RPA2, RRS1, RUBCNL, S100A10, S100A12, S100A7, SCUBE2, SELL, SEMA6A, SERPINA1, SHTN1, SIRT3, SLC16A1,
SLC25A13, SLC25A14, SLC5A6, SMARCA1, SMC1A, SMC6, SOBP, SORBS1, SORL1, SORT1, SPARC, SPTAN1, ST3GAL5, STEAP1, SUPT16H, SVIL, SYNM, TAF15, TARBP1, TARDBP, TARP, TBX3, TCF7L2, TCL1A, TF,
THBS1, TKT, TLE4, TLR4, TMEM268, TNC, TNF, TPM2, TREM1, TSPOAP1, TTLL4, TUG1, TYMS, TYR, UNC13B, USP13, USP18, VCAN, WIF1, XAF1, ZNF423

Down-regulated or lower (246):
ABCG1, ABHD3, ACKR4, ADAM28, ADAMTS5, ADGRG2, AKR1B10, AKR1C1, AKR1C2, AKR1C3, ALDH1A1, ALDOB, ALG5, ANPEP, ANXA4, APOD, ASS1, ATF3, ATP5IF1, ATP6V1A, BEX1, BEX3, BEX4, BIRC3, BLVRB,
C1QA, C1QB, C3, CA12, CA2, CALB1, CALCRL, CALR, CAMK2N1, CASP10, CCL13, CCL18, CCL2, CCN3, CCNG2, CD163, CD40, CD55, CDCP1, CDKN1A, CEACAM7, CFH, CHP2, CILP, CLCA4,
CLEC2B, CLEC3B, CLIC2, CLIP2, CNIH4, COMMD3, COPS7A, CP, CPB1, CRYBG1, CTSD, CTSK, CTSS, CXCL14, CXCL8, CXCL9, CYBA, DAB2, DCLK1, DDX39A, DEFB1, DEGS1, DEPTOR, DKK2, DNAJA3,
DNAJB9, DPP4, DUSP5, EAF2, EFNA1, EGLN3, EIF4G1, EIF5, F2RL1, FABP4, FAM3C, FBLN2, FBN2, FBXO28, FCRL2, FLRT3, FOXD1, FTH1, FXYD2, GATM, GCLM, GDF15, GLRX, GPNMB, GPX2,
GPX3, GSTA1, HBD, HERPUD1, HLA-DOB, HMOX1, HOPX, HOXB2, HOXB6, HOXB7, HOXC6, HRH1, HS3ST2, HSD17B2, HSPA4L, HSPA6, IFNGR1, IL15, IL18, IL32, INSIG1, IPO13, JCHAIN, KLF5, KRCC1,
KRT10, KRT17, KRT20, L1CAM, LGALS4, LIMA1, LY75, MAP7, MAPK6, MCL1, MCOLN1, ME1, MFAP5, MFHAS1, MGLL, MMP7, MNAT1, MRPL9, MS4A4A, MT1F, MT1M, MXRA5, NNMT, NUPR1, NVL,
OSBPL10, OSBPL3, PAM, PAPSS2, PAX8, PCK1, PDGFD, PDZK1, PDZK1IP1, PERP, PHLDA2, PLA2G4C, PLCL2, PLEKHF2, PLEKHM1, PLIN2, PLPP2, PLXNC1, PPARG, PPIC, PRDX2, PSMD4, PTPN3, PTPRO, PVALB,
PYCARD, RAB29, RAB7A, RAB9A, RALA, RALYL, RCAN2, RETREG1, RIDA, RNF128, S100A2, SCAND1, SCARB1, SCD5, SEC14L1, SEL1L3, SELENOP, SERPINB5, SLC17A7, SLC25A46, SLC2A1, SLC30A1, SLC33A1, SLC35G2, SLC38A1,
SLC38A6, SLC3A1, SLPI, SNAP25, SNCA, SPART, SPRED2, SQSTM1, SSBP2, ST6GAL1, STAP1, STK17A, STMN2, SULT1C2, SV2B, TBC1D9, TFPI, TFPI2, TGFBR2, THY1, TIMM22, TIMM9, TIPARP, TM4SF4, TMEM176B,
TMT1A, TNFAIP6, TNFRSF10B, TNFRSF17, TPSAB1, TRAPPC6A, TRIM16, TSC22D3, TSPAN1, TSPAN12, TSPAN13, TXN, UCP2, UFM1, UGCG, UGT8, UPK1B, UXT, VCAM1, VSIG4, WDR7

Set: NNC-711
